Gene set: BRD-K87261428
Species: Homo sapiens
Database: Harmonizome dataset LINCS L1000 CMAP Chemical Perturbation Consensus Signatures
Set type: small molecule perturbation
Association: gene-small molecule associations by differential expression of gene following small molecule perturbation
Measurement: gene expression by L1000 assay

Increased expression (249):
RYBP IER2 BSDC1 IST1 MRM3 DCAF16 SCGB2A2 JUNB LHPP ASB8 VNN1 LPAR4 ADGRE2 FGF12 SPRY4 CERT1 SEZ6L RGS4 OR2B2 RCAN2 KDM6B PPP6R3 TAS2R3 JUND CRX
SSTR3 SLC8A2 C1orf21 NPC1L1 RAB3GAP1 PPP3R1 KCNK3 RAP1GAP2 CHRD PRG2 RIC3 STARD5 HCRTR2 ATP2A3 SOWAHC SPSB3 DNAJB14 NUFIP1 CNTNAP2 SARS1 SDAD1 PMCHL1 FRMPD4 HRH4 PTPN1
ZFP36 FBXO7 TRHDE PROZ SLC2A2 PEF1 JUP PAGE1 ZNF263 TRA2B ADGRB3 USP10 GLRA1 SLC16A2 ATG10 MT1H MYRIP CNPPD1 FSCN3 TRPM1 SEC14L4 CD2BP2 KHK MAK16 GLOD4
CACNA2D1 TSPAN2 ITGA8 MYF5 IGF2BP1 INPP5K PPEF1 TLL1 MTMR8 LAPTM4A ARHGAP25 PDE5A DOC2A DACT1 SUPT4H1 GPBP1L1 HADHB RFWD3 GRIK1 VAMP2 SERPINF2 TMEM97 TTC1 H2AZ1 LINC00474
NUDT7 AGFG2 RAB1B LSG1 NMBR KLF7 DALRD3 MT1F GRIN2A NPTX1 TRMT112 ANKRD49 RGS16 RND3 CYP4A11 VNN2 SLC2A3 TAF1B EGR1 ISG20L2 ATG101 ANO1 HEPH SEMG1 KCTD2
LHCGR SS18L1 CD5L VEGFA ACE2 ECI1 FLCN NPPB AIRIM FGFR4 CENPBD2P ABCC8 CCDC82 UPB1 PIN4 AKR1D1 COA7 TAS2R8 DHODH PHACTR1 HTN1 KPNA6 PIP WRNIP1 NEU3
HTR2A CBX7 BUB3 TXLNA LUC7L3 OGFOD1 SLCO4A1 JARID2 AZGP1P1 ZBTB24 CPNE6 HTN3 ARG1 SH2D3C WDCP C5 KARS1 CHRM3 CCL23 TEX14 DUSP6 GTPBP1 TULP2 TGM4 C8A
GDAP1 NRXN2 ZMAT4 CFAP68 H2BC14 TBX3 CFP XRCC2 ADCYAP1 UBIAD1 HNRNPH2 CPNE1 AMMECR1 TXNL4B NIPSNAP3B MT1G GALNT8 CCL16 DUSP5 SF3A3 ST3GAL1 GNA12 MAP2K7 SLC5A12 HCRT
GPATCH4 PIH1D1 NFE2 FOLR3 NRIP3 SRSF5 NALF1 FPR2 CPEB3 HOXA7 DDX5 JMJD6 RIMS2 PARL TMEM39B PRDM14 PPARGC1A SMYD3 ARF6 VAMP1 ZNF410 DDX6 LGI1 AAR2 LASP1
RPH3A ADAM30 CDADC1 HS3ST3B1 QTGAL AGRP PLXNA2 DGCR8 HAO2 ABLIM3 MID1IP1 FFAR2 THBD GABRA2 NDST3 MYO1C ZNF324 AKR7A3 DHFRP3 MAP1B SMR3B FOXE1 UPF1 TTLL7

Decreased expression (217):
E2F5, GPX3, RTCA, HDAC4, MYO10, ENOSF1, FBN1, OSBPL11, ID4, CRYAB, ZNF516, GTF2I, LEF1, HEY2, HADHA, ST14, CLDN3, TWSG1, COX5A, RCN2, SETDB1, PALS1, NPR1, PPP1R1A, NIPSNAP1,
MALT1, POLDIP2, EIF3F, ZNF106, PSMB8, KPNA3, PRSS23, CTSB, PHKB, BTG3, CAPRIN1, DRC11, ZDHHC13, FUCA1, ARPC1A, MTCH2, REC8, BECN1, ADGRG2, CNPY2, FOXO1, KHNYN, RSU1, GRP, COLEC12,
STK24, PYGL, RABGGTA, KIF2A, KRCC1, GDE1, OR51E2, HOXD11, ALOX5, MFGE8, CCNO, RRP1B, PRCP, GYG2, TEKT2, URI1, TRAPPC10, PGM1, HTATIP2, SLC30A9, PLPP1, HNF1B, PSME1, RPL39L, COQ3,
B2M, NDC1, GCNT1, FYN, MUC16, IDE, LRIG1, FEZ1, TALDO1, NKX2-5, MAVS, PRSS22, KHDRBS1, ZBTB25, MRAS, LAIR2, RFK, ANAPC1, PPP2R3A, UCHL3, BORA, SAMHD1, BCL7B, CTSS, TUBG1,
PRDX6, HLA-B, RNF6, MDFIC, PDIA5, WWTR1, UPK1B, SIGMAR1, HLA-A, ZDHHC14, SUPT20H, POP4, UCHL1, FAS, IFNG, NPTN, ECHDC1, SCEL, PSMB9, SCRIB, MSMB, RABL6, TP53I3, ARPC5, MYBPC3,
HOXD10, STX11, SOHLH2, DCTN2, AKAP11, SLC7A7, DCPH1, SLC9D1, CLIC5, BHLHE41, CASK, SIRAL2, UNC119B, UNC45A, FNBP4, CIDEC, H2BC12, S100A3, ZNF7, TFDP1, PMS2P3, ELAVL1, GNB5, HLA-DRB1, TYRO3,
ZNF337, SRI, ABCC4, WARS2, PDE9A, S1PR1, PRKAR2B, PODXL, LRRC42, HSD17B12, ZFYVE21, ME2, DOCK9, BCAR3, PHF11, SLC35G2, C11orf58, USP24, MYL5, OSGIN2, IRF5, NSG1, STIMATE, EGFR, DYRK2,
SNAPC3, MDH2, CRYZL1, PRUNE1, GTF2H5, PSMA1, CCNG1, FUT2, TBL2, HDGFL3, BEX4, BPIFA1, GALE, ADIPOQ, LTBP1, REV3L, HOXB2, STX16, SLC37A1, ST7, PGAP1, PLIN1, FOXJ1, MPI, AGPAT3,
PIR, NOTCH2, IQCE, ZNF133, PCDHB3, NMT2, OSBPL3, LIPE, WWC2, DAPK1, NRDC, TCTN3, SASH1, FRMD4B, FAM124B, TRIM68, LDHB
